Set: Cyanuric chloride
Species: Homo sapiens
Database: Harmonizome dataset DeepCoverMOA Drug Mechanisms of Action
Link: https://pubchem.ncbi.nlm.nih.gov/compound/7954
Set type: drug perturbation
Association: gene-small molecule associations by differential expression of gene following small molecule perturbation
Measurement: protein expression by mass spectrometry

High expression (100):
- TRMO (tRNA methyltransferase O)
- ZBTB39 (zinc finger and BTB domain containing 39)
- BORA (BORA aurora kinase A activator)
- ZNF397 (zinc finger protein 397)
- RNF115 (ring finger protein 115)
- USP27X (ubiquitin specific peptidase 27 X-linked)
- TANGO2 (transport and golgi organization 2 homolog)
- UQCRH (ubiquinol-cytochrome c reductase hinge protein)
- CHST3 (carbohydrate sulfotransferase 3)
- CD320 (CD320 molecule)
- SELENOH (selenoprotein H)
- CBLL1 (Cbl proto-oncogene like 1)
- MMACHC (metabolism of cobalamin associated C)
- CEP72 (centrosomal protein 72)
- SLC25A44 (solute carrier family 25 member 44)
- NOLC1 (nucleolar and coiled-body phosphoprotein 1)
- ITGB2 (integrin subunit beta 2)
- RXRA (retinoid X receptor alpha)
- ENO1 (enolase 1)
- G2E3 (G2/M-phase specific E3 ubiquitin protein ligase)
- DSE (dermatan sulfate epimerase)
- B3GALNT2 (beta-1,3-N-acetylgalactosaminyltransferase 2)
- LRRIQ1 (leucine rich repeats and IQ motif containing 1)
- ZNF436 (zinc finger protein 436)
- RGPD8 (RANBP2 like and GRIP domain containing 8)
- RAB20 (RAB20, member RAS oncogene family)
- SCAI (suppressor of cancer cell invasion)
- DPP4 (dipeptidyl peptidase 4)
- CASP10 (caspase 10)
- PCGF5 (polycomb group ring finger 5)
- AEN (apoptosis enhancing nuclease)
- TRAF5 (TNF receptor associated factor 5)
- SPC24 (SPC24 component of NDC80 kinetochore complex)
- BLOC1S4 (biogenesis of lysosomal organelles complex 1 subunit 4)
- DERPC (DERPC proline and glycine rich nuclear protein)
- ZNF146 (zinc finger protein 146)
- GPX4 (glutathione peroxidase 4)
- NKAPD1 (NKAP domain containing 1)
- MYADM (myeloid associated differentiation marker)
- UBAP1 (ubiquitin associated protein 1)
- TMOD1 (tropomodulin 1)
- PTTG1IP (PTTG1 interacting protein)
- COL14A1 (collagen type XIV alpha 1 chain)
- ABCC5 (ATP binding cassette subfamily C member 5)
- GPX1 (glutathione peroxidase 1)
- SNRPF (small nuclear ribonucleoprotein polypeptide F)
- RASSF8 (Ras association domain family member 8)
- GSE1 (Gse1 coiled-coil protein)
- EMC10 (ER membrane protein complex subunit 10)
- ZNF91 (zinc finger protein 91)
- SEMA4G (semaphorin 4G)
- CELSR2 (cadherin EGF LAG seven-pass G-type receptor 2)
- RNF185 (ring finger protein 185)
- ZNF564 (zinc finger protein 564)
- ASB7 (ankyrin repeat and SOCS box containing 7)
- ZNF525 (zinc finger protein 525)
- ZNF696 (zinc finger protein 696)
- DOLPP1 (dolichyldiphosphatase 1)
- BRF2 (BRF2 general transcription factor IIIB subunit)
- NF1 (neurofibromin 1)
- KMT2C (lysine methyltransferase 2C)
- PNPLA8 (patatin like domain 8, phospholipase A2)
- NTHL1 (nth like DNA glycosylase 1)
- DPYSL4 (dihydropyrimidinase like 4)
- SON (SON DNA and RNA binding protein)
- IGFBP5 (insulin like growth factor binding protein 5)
- ZNF711 (ZFX family zinc finger ZNF711)
- TTC7A (tetratricopeptide repeat domain 7A)
- ZNF561 (zinc finger protein 561)
- RAP1B (RAP1B, member of RAS oncogene family)
- PRRX2 (paired related homeobox 2)
- MAP2 (microtubule associated protein 2)
- EPHA5 (EPH receptor A5)
- ATPSCKMT (ATP synthase c subunit lysine N-methyltransferase)
- DDX46 (DEAD-box helicase 46)
- MBNL2 (muscleblind like splicing regulator 2)
- ZNF197 (zinc finger protein 197)
- TULP3 (TUB like protein 3)
- GREB1L (GREB1 like retinoic acid receptor coactivator)
- ENTPD7 (ectonucleoside triphosphate diphosphohydrolase 7)
- METTL6 (methyltransferase 6, tRNA N3-cytidine)
- LRFN3 (leucine rich repeat and fibronectin type III domain containing 3)
- NFKBIL1 (NFKB inhibitor like 1)
- POMT2 (protein O-mannosyltransferase 2)
- ZRANB1 (zinc finger RANBP2-type containing 1)
- ZFP36 (ZFP36 zinc finger CCCH-type)
- TMEM242 (transmembrane protein 242)
- ABHD17B (abhydrolase domain containing 17B, depalmitoylase)
- N4BP3 (NEDD4 binding protein 3)
- BHLHA15 (basic helix-loop-helix family member a15)
- ZNF174 (zinc finger protein 174)
- ZNF239 (zinc finger protein 239)
- ZCCHC10 (zinc finger CCHC-type containing 10)
- TADA2A (transcriptional adaptor 2A)
- FBXL16 (F-box and leucine rich repeat protein 16)
- NABP2 (nucleic acid binding protein 2)
- ANAPC10 (anaphase promoting complex subunit 10)
- KCTD20 (potassium channel tetramerization domain containing 20)
- CNTNAP1 (contactin associated protein 1)
- APOBEC3C (apolipoprotein B mRNA editing enzyme catalytic subunit 3C)

Low expression (100):
- CELSR3 (cadherin EGF LAG seven-pass G-type receptor 3)
- EPDR1 (ependymin related 1)
- C1QTNF3 (C1q and TNF related 3)
- ZNF12 (zinc finger protein 12)
- TIMM10B (translocase of inner mitochondrial membrane 10B)
- AZGP1 (alpha-2-glycoprotein 1, zinc-binding)
- FBXO41 (F-box protein 41)
- FAM241A (family with sequence similarity 241 member A)
- TOR2A (torsin family 2 member A)
- SHFL (shiftless antiviral inhibitor of ribosomal frameshifting)
- ZFYVE28 (zinc finger FYVE-type containing 28)
- SBSN (suprabasin)
- UST (uronyl 2-sulfotransferase)
- MPZL2 (myelin protein zero like 2)
- MYH2 (myosin heavy chain 2)
- CEBPZOS (CEBPZ opposite strand)
- RAB30 (RAB30, member RAS oncogene family)
- ZNF646 (zinc finger protein 646)
- NPDC1 (neural proliferation, differentiation and control 1)
- WNT16 (Wnt family member 16)
- LIME1 (Lck interacting transmembrane adaptor 1)
- CENPB (centromere protein B)
- PRF1 (perforin 1)
- INHBA (inhibin subunit beta A)
- FBXO33 (F-box protein 33)
- TM9SF3 (transmembrane 9 superfamily member 3)
- FRS2 (fibroblast growth factor receptor substrate 2)
- NUDT15 (nudix hydrolase 15)
- PRELID3B (PRELI domain containing 3B)
- NFKBIE (NFKB inhibitor epsilon)
- SIDT2 (SID1 transmembrane family member 2)
- SNAI1 (snail family transcriptional repressor 1)
- AP5S1 (adaptor related protein complex 5 subunit sigma 1)
- TMEM219 (transmembrane protein 219)
- NDFIP1 (Nedd4 family interacting protein 1)
- GLRX (glutaredoxin)
- PCSK9 (proprotein convertase subtilisin/kexin type 9)
- MAN2C1 (mannosidase alpha class 2C member 1)
- TMEM51 (transmembrane protein 51)
- TCEA2 (transcription elongation factor A2)
- THAP9 (THAP domain containing 9)
- CPE (carboxypeptidase E)
- PIK3AP1 (phosphoinositide-3-kinase adaptor protein 1)
- TBP (TATA-box binding protein)
- NCOR1 (nuclear receptor corepressor 1)
- ZBED2 (zinc finger BED-type containing 2)
- SLC33A1 (solute carrier family 33 member 1)
- TM7SF2 (transmembrane 7 superfamily member 2)
- UTP23 (UTP23 small subunit processome component)
- FAM133A (family with sequence similarity 133 member A)
- INO80D (INO80 complex subunit D)
- FBXL15 (F-box and leucine rich repeat protein 15)
- SATB1 (SATB homeobox 1)
- GAB1 (GRB2 associated binding protein 1)
- CERS2 (ceramide synthase 2)
- CPEB3 (cytoplasmic polyadenylation element binding protein 3)
- SIGIRR (single Ig and TIR domain containing)
- ACTBL2 (actin beta like 2)
- PLEKHM1 (pleckstrin homology and RUN domain containing M1)
- ISOC2 (isochorismatase domain containing 2)
- CLDN7 (claudin 7)
- ADCK1 (aarF domain containing kinase 1)
- DNAJB2 (DnaJ heat shock protein family (Hsp40) member B2)
- TXNDC16 (thioredoxin domain containing 16)
- PEX11B (peroxisomal biogenesis factor 11 beta)
- DMWD (DM1 locus, WD repeat containing)
- GRID1 (glutamate ionotropic receptor delta type subunit 1)
- NCOA4 (nuclear receptor coactivator 4)
- COL6A3 (collagen type VI alpha 3 chain)
- ADCY9 (adenylate cyclase 9)
- ABCA3 (ATP binding cassette subfamily A member 3)
- SMARCD3 (SWI/SNF related BAF chromatin remodeling complex subunit D3)
- ZNF652 (zinc finger protein 652)
- TMLHE (trimethyllysine hydroxylase, epsilon)
- NHSL1 (NHS like 1)
- JARID2 (jumonji and AT-rich interaction domain containing 2)
- ZNF496 (zinc finger protein 496)
- SATB2 (SATB homeobox 2)
- TACSTD2 (tumor associated calcium signal transducer 2)
- COL6A6 (collagen type VI alpha 6 chain)
- TMEM185B (transmembrane protein 185B)
- H1-6 (H1.6 linker histone, cluster member)
- LYRM7 (LYR motif containing 7)
- ZBED5 (zinc finger BED-type containing 5)
- BCL7B (BAF chromatin remodeling complex subunit BCL7B)
- LRIG2 (leucine rich repeats and immunoglobulin like domains 2)
- MISP3 (MISP family member 3)
- CAB39L (calcium binding protein 39 like)
- MEST (mesoderm specific transcript)
- COA7 (cytochrome c oxidase assembly factor 7)
- TADA2B (transcriptional adaptor 2B)
- HIVEP2 (HIVEP zinc finger 2)
- MKNK1 (MAPK interacting serine/threonine kinase 1)
- ABHD11 (abhydrolase domain containing 11)
- CCNDBP1 (cyclin D1 binding protein 1)
- AGTRAP (angiotensin II receptor associated protein)
- FAM110C (family with sequence similarity 110 member C)
- CALD1 (caldesmon 1)
- AMN1 (antagonist of mitotic exit network 1 homolog)
- EIF1AX (eukaryotic translation initiation factor 1A X-linked)
